CRCGN017_MCF10A.TP53.M_24H:O09
Homo sapiens, Harmonizome dataset Carcinogenome Chemical Perturbation Carcinogenicity Signatures

cytembena 11.15 um perturbation at 24 h in MCF10A.TP53.M (Carcinogenome)

Set type: small molecule perturbation
Association: gene-small molecule perturbation associations by differential expression of gene following small molecule perturbation
Measurement: gene expression by L1000 assay

Increased expression (49):
- HMOX1 (heme oxygenase 1)
- TXNRD1 (thioredoxin reductase 1)
- ALAS1 (5'-aminolevulinate synthase 1)
- UGDH (UDP-glucose 6-dehydrogenase)
- DNAJB2 (DnaJ heat shock protein family (Hsp40) member B2)
- CADM1 (cell adhesion molecule 1)
- GLRX (glutaredoxin)
- OXSR1 (oxidative stress responsive kinase 1)
- CORO1A (coronin 1A)
- PRKX (protein kinase cAMP-dependent X-linked catalytic subunit)
- MINDY1 (MINDY lysine 48 deubiquitinase 1)
- DDX42 (DEAD-box helicase 42)
- TBX2 (T-box transcription factor 2)
- SQSTM1 (sequestosome 1)
- TRIM16 (tripartite motif containing 16)
- GCLM (glutamate-cysteine ligase modifier subunit)
- KLHL9 (kelch like family member 9)
- LAP3 (leucine aminopeptidase 3)
- GPC1 (glypican 1)
- NQO1 (NAD(P)H quinone dehydrogenase 1)
- KLHL21 (kelch like family member 21)
- HBB (hemoglobin subunit beta)
- CDK19 (cyclin dependent kinase 19)
- HBA1 (hemoglobin subunit alpha 1)
- TSKU (tsukushi, small leucine rich proteoglycan)
- CYP4F11 (cytochrome P450 family 4 subfamily F member 11)
- GATA2 (GATA binding protein 2)
- DCUN1D1 (defective in cullin neddylation 1 domain containing 1)
- RNF44 (ring finger protein 44)
- SLC7A11 (solute carrier family 7 member 11)
- ABHD4 (abhydrolase domain containing 4, N-acyl phospholipase B)
- CAMSAP2 (calmodulin regulated spectrin associated protein family member 2)
- PVRIG (PVR related immunoglobulin domain containing)
- AVPI1 (arginine vasopressin induced 1)
- OSGIN1 (oxidative stress induced growth inhibitor 1)
- NR1I3 (nuclear receptor subfamily 1 group I member 3)
- CDK5RAP2 (CDK5 regulatory subunit associated protein 2)
- RBBP5 (RB binding protein 5, histone lysine methyltransferase complex subunit)
- PPP6R1 (protein phosphatase 6 regulatory subunit 1)
- EEF1A2 (eukaryotic translation elongation factor 1 alpha 2)
- RAB25 (RAB25, member RAS oncogene family)
- PIR (pirin)
- KYNU (kynureninase)
- RAB21 (RAB21, member RAS oncogene family)
- GCLC (glutamate-cysteine ligase catalytic subunit)
- UNKL (unk like zinc finger)
- FLRT1 (fibronectin leucine rich transmembrane protein 1)
- EEIG1 (estrogen-induced osteoclastogenesis regulator 1)
- RGS16 (regulator of G protein signaling 16)

Decreased expression (42):
HOXA5 DSG2 YARS2 PCNA DNM1L DHRS7 MSN NSDHL GOLT1B MED21 HMG20B ST6GALNAC2 MAP4K4 KRT14 RECQL TRAPPC3 CDKN1B CAPRIN2 VAT1 FHL2 NRIP1 STK25 SERPINB6 BMAL2 INTS3
INTS13 ATP13A2 VPS35 FXYD5 HOXA4 MAPKAPK3 PLCB3 LDHB MSMO1 LRPAP1 YBX3 CETN2 ANKRD10 DNAJC15 HOXA7 LRRC59 ARHGDIB
